# CPC010 HCC515 6H-BRD-K78385490-10.0

Organism: Homo sapiens
Source: Enrichr library LINCS L1000 Chem Pert
Set type: genes differentially expressed after treatment with a drug or compound
Resource: https://clue.io/

Up-regulated or higher (98):
FOXG1 FZD3 GYS1 FBXL12 ATIC ANXA4 GTPBP1 ZC3H7B GRN EPS8L2 CCL25 DDB2 TRIM13 CEP170 AKT1 COCH SFN CDK10 ZNF821 CASP10 HLA-DRA PTK2B BRAP CCR9 ATF4
B4GALT4 ITPR1 CAPN10 ASS1 CTDSPL ADH5 ECEL1 AASS SIRT3 CCDC144A CLDN7 SORBS3 CD300A MPC2 GADD45B ITSN2 COLGALT2 CPD FLJ42627 ABCA4 CEP76 RC3H2 APC2 SDHB RHOV
CLCNKB PSMB8 AGO2 STIMATE ATXN10 EZH2 PLS1 ERAL1 KIF2C AP3D1 RFX5 NOSIP TLCD3A PCGF2 FAIM ARHGAP19 ARID5B DUSP14 KCNJ3 BIRC2 DCAF11 C5 TANK HOMER2 GHR
PLCE1 ARHGEF6 CEP57 ARHGAP22 EIF4E TCP11L1 DHRS7 BZW1 RAP1GAP PAX4 GTF2H3 WWC2 CEP104 HLF CDKN2D JPT2 APC BCKDK CHD7 NKAPD1 ADH1B ARHGEF3 CYP3A43

Down-regulated or lower (48):
ACOX1, ACSBG1, AKAP9, ALDH3A1, ANKRD12, AP1M2, API5, ARHGAP25, ARID1A, ASXL2, AURKA, BAHCC1, BNC2, CAPZA2, CASKIN2, CCHCR1, CD86, CDC14B, CDC40, CDH2, CEP135, CLN3, COX7A2, CPNE6, CRIM1,
DCAF8, DNAI2, DNASE1L1, ENPP1, EPB41L1, GAS2, GFI1B, GP9, IGHM, IL1R1, INHBE, KCNK5, L1CAM, LOC100507009, MPP3, MYO1F, NPM1, NRG1, NUDT21, PKLR, PTPRC, TAX1BP1, TGM1
